# cSARS Bat SRBD_24Hour_None_GSE37827

Organism: Homo sapiens
Source: Harmonizome dataset GEO Signatures of Differentially Expressed Genes for Viral Infections
Set type: virus perturbation
Association: gene-virus associations by differential expression of gene following viral infection
Measurement: gene expression by microarray

Increased expression (300):
CYP51A1, VPS13C, PHLDA1, ZDHHC7, MUC3A, NUAK2, BCL10, RIOK3, VSIR, ALG13, STX6, COBL, ABCA5, TMEM132B, ST7-AS1, LOC100131564, UBL3, PKHD1, TPM1, GTF2IRD1, GRB14, LSS, RAB43, PTPN21, PPP2R5A,
PJVK, C19orf18, CDC42BPB, H2BC12, LINC00589, NAIP, NAIF1, PSG6, RPS6, PLAC8, ZNF233, NR2E3, PACS2, TRANK1, MESP1, H2BC14, ABI3BP, KLHL24, CDKL2, CREBRF, PHKA2, CCDC174, PATJ, RIPOR3, BEST1,
GBP2, SNX29P2, ZSWIM5, SLC16A5, FZD8, NFATC1, RPL26, OBSL1, SPDYE7P, HDAC9, TMEM61, FIGN, PLCL2, ADGRF1, CCDC40, INSIG1, ZNF772, KIF3B, GLB1L, GSTA5, CCDC30, LRRC19, DMAC2, LOC284244, SLC26A11,
CEBPD, DOK1, SLC1A1, RHBDL2, TRPV6, GGTLC1, KIF26B, RAB39B, LY75, KLF6, RCAN1, KITLG, PRO2214, OLFM3, GCNT3, ESRP2, MUC5B, FANCF, MEX3A, CLIC5, RPRD2, ARHGEF18, NISCH, PIGT, PATZ1,
DHRS3, SPOCK2, PSCA, SLC14A1, ZBTB20, MCCC1, NBEAL1, KRT4, KIF13B, PPFIBP1, ATP8B3, LIN28A, SLC7A6OS, FADS1, NBPF3, ISCA2, PAQR9, NUDT7, AP1G1, SLC25A36, GOLPH3L, TRIP4, BLTP1, SGSM1, VPS41,
C3orf18, CCDC146, CSRNP3, PCDHB9, CMTM7, C1orf21, MAFF, MIB2, PAH, LINC00324, EIF4B, ASCL1, ZC3H6, LOC283788, SHISA5, CDC50B, RNF114, C1orf162, LOC100507487, CFLAR, SLC4A10, TANC1, PRP4K, PDZK1IP1, LINC00598,
NOA1, SCD, ANKRD19P, LIPT2, LRRN1, CCND2, DHRSX, LTBP3, MTHFR, CATSPERB, FGF12, ABCA13, ZXDC, NEU1, SLCO1A2, LEPR, RBM5, CANX, STX16, TPP1, MAL, TSPAN8, RREB1, MARK4, UFSP2,
PP12708, VPS37C, ZFYVE26, PRKD1, TRIM51, NANOS1, ABAT, SP140, PFKFB1, TNFRSF25, C1orf226, LINC02901, CDK9, RBM43, HAVCR2, VSNL1, TEP1, BANK1, HSD17B2, GGT1, KRT15, COL4A5, TCAIM, FYB1, RASGRP3,
MYO18A, SLC8A1, PLCB4, PIP4K2B, TSKU, IGKC, ZNF197, ARHGAP23, CBX7, FSCB, RNF144B, SCARB2, LRRC1, TRUB2, NHSL3, TNFSF12, TIMP3, HP1BP3, UBQLN2, FBXO2, TMPRSS5, SLC25A52, SLC12A2, BHLHE41, ADAM20,
MORC3, TMPRSS4, HERPUD1, CHRNA3, GOLM2, LOC727916, SLC7A9, CYP26B1, LOC100190986, BLZF1, ABCC3, TAS2R20, PARP11, LOC440300, CARD16, C9orf85, MAST4, LINC00174, WDR31, EFHC1, MARCHF9, ZNF547, DYNLT1, PTEN, WNT5A,
ARHGAP12, PRR13, SPATA24, TPT1, H19, EFCAB6, MEIS2, ABRAXAS1, SPDYE5, HHAT, LOC100422737, STRC, KIAA0408, IGSF10, PRX, FAM13C, RHOBTB2, B4GALT3, RASIP1, DIS3L2, FAM153A, KDM6B, SLC38A11, ZNF683, PECR,
ACE2, SLC2A1, EXOC3, HOXB3, MBP, WFIKKN1, TMEM178B, DHX34, TBC1D19, IGIP, ZNF800, HS3ST5, THNSL2, TP53INP2, TMEM8B, ADAM28, SPACA9, EPB41L4A-AS1, NPHP1, SERTAD4, UTRN, SAMD9, PSG8, ALDH1L1, FAM89A

Decreased expression (300):
KRT16P2, PCNA, GHRL, ZWINT, SLC7A14, F3, SVIP, NAPG, KIF19, SFXN5, SPTLC1, DSEL, MCM6, BAG3, TTC19, PPIF, NDUFB9, KYNU, PFDN2, SLCO3A1, THRAP3, OSBPL6, ATP8B4, CPLX1, HSP90AA1,
IER3IP1, CDADC1, MOB4, CENPN, MZT1, RRM1, RFC2, PPP6C, CGREF1, RPS6KA1, SHISAL1, THBS1, MSH2, NUP58, POLG, EEFSEC, TCEAL6, RAD51, PRIM2, NXT2, RAET1E, PFAS, GCN1, PAK1IP1, AUNIP,
BCL6B, FANCA, TMEM64, FASTKD2, DTYMK, NOC3L, TYMS, CCR2, TMSB15B, CHRNA7, CALM1, OR5AK2, ATF7, ITGA6, RPS6KA4, SGMS1, SORBS1, AKR1B10, EBNA1BP2, KRTAP4-7, MND1, EPX, OR13D1, B3GLCT, GABBR2,
RAD54B, SRRT, SOD3, SPC25, GPM6B, DSCC1, LOC643659, CD109, WDHD1, CUL5, PRSS37, VRK1, ZNF415, HNRNPD, EXOSC2, RAD51C, DRP2, ASAP2, CAPRIN2, TRIM7, TRPV3, FASLG, FAM25A, DNAJB6, LIMK1,
NOX1, EMG1, RADIL, ATP1B3, PAQR5, DDX6, UCHL1, SRPRA, CCNJ, CIBAR1P2, PTPRZ1, KCNT1, CCNQ, SLC10A4, CYP1B1, AXIN2, KLRG2, RPA2, GRPEL1, NDUFAF8, ZNF695, LIMS1, SLCO4A1, POTEE, HMGA2,
ANK1, OR1F1, GMPS, CUL4A, HAUS8, NIT2, UCHL5, LOC93622, PLA2G2E, XCL1, PPDPFL, LSM3, HPRT1, BPI, RP9, THOP1, MRPS10, PDS5B, TNFRSF11B, PRPS2, CDCA7, MYBBP1A, TMEM196, SDR16C5, NCAPH,
MPHOSPH6, FAM95B1, CNTNAP2, JAM2, OSBPL3, PARPBP, WDR90, DNAJC25, C22orf39, RHOH, SRP72, ASPA, ZNF439, SEH1L, UCK2, ARRDC5, BRCA1, MTHFD2, SELENOV, KRTAP2-3, NUP107, BLM, SLC7A1, GAL, LINC00208,
EPM2AIP1, ATP9B, IL1B, BMAL2, DMAC2L, MTHFD1L, RAD1, SERPINB8, GNB4, GJB2, NUP62CL, RBM3, LCK, TRDN, HACL1, TIMELESS, GINS2, TCF19, NUP85, NDUFAF4, CELA3B, DESI2, SLC39A8, NFYB, UBE2B,
DDC, IL1RAP, PDGFA, HBS1L, OR51B4, DPY19L1, POLE2, RNF125, TRAM2, WWOX, PDGFC, PRY2, GDF6, TSN, SNHG7, H2AZ2, GCLC, RFWD3, CKS1B, TTI1, CHEK1, DDX18, KRTCAP3, SCN5A, CPSF3,
BTG3, MTMR6, WTAP, WIF1, HSPA4L, SERPINB3, RFLNB, SLC35B4, MATN3, ANKRD13C, CIMAP3, TMEM109, DONSON, SEPHS1, SLC22A3, TUBB3, PIGU, G3BP1, MOB1A, KIFC1, MRPL16, EBF3, BMP15, TEX30, ATG3,
CD37, DIAPH3, S100A1, BRCA2, CCNH, PCSK1, CDC123, USP37, CENPL, UTP11, GATAD2A, LRAT, OR4N4, UBE2L3, MYO1B, WIPF1, ITPRIP, DTL, UROS, ZNF44, MCM10, FA2H, CHERP, C18orf54, EFCAB11,
RTKN2, MCM4, FKBP4, FIGNL1, DBF4, CENPA, PSMD11, SOCS2, RRM2, HMGB2, PIP4K2C, TAF9, PRIM1, IL13RA2, DMD, CETN4P, UCHL3, SRPK2, GEMIN4, CCT2, SERPINB5, SF3A1, PRDX6, PDCD2L, FOXO1

Study: GSE37827
Link: http://www.ncbi.nlm.nih.gov/geo/query/acc.cgi?acc=GSE37827
